Rutin (trihydrate)_NCI-H661
Homo sapiens, Harmonizome dataset Tahoe Therapeutics Tahoe 100M Perturbation Atlas

Rutin (trihydrate) perturbation in NCI-H661 cell line (Tahoe Therapeutics)

Set type: drug perturbation
Association: gene-drug perturbation associations by differential expression of gene following drug perturbation
Measurement: gene expression by RNA-seq

Increased expression (100):
HSP90AB1, HSPA5, HNRNPU, DST, THBS1, TMSB4X, HSPD1, PEG10, NPM1, HNRNPA2B1, MYH9, ACTN4, ADAM9, ENAH, HNRNPK, ITGAV, CSDE1, HNRNPA1, MACF1, XPO1, YWHAE, MYO10, ANXA1, ACSL3, EIF4G2,
KDM3A, YES1, FLNA, CANX, PRTG, PRKDC, HSP90AA1, YWHAQ, NPAS3, APP, UBQLN1, MKLN1, PPP4R1, UBR5, ADGRV1, TRIO, ARL6IP1, EEF1A1, EMP1, YWHAZ, DYRK1A, SPTBN1, DNAJC5, SFRP4, CCT5,
BMPR2, DYNC1H1, RALY, LRPPRC, PABPC1, YWHAB, EIF4G1, ZNF292, ATP5F1B, CSE1L, COL5A2, GNB1, LAMC1, IQGAP1, PSMD14, NUCKS1, CORO1C, HNRNPM, SHROOM3, OLA1, H1-4, HSPA8, ANKRD33B, CAPN2, RBM33,
CXADR, CAPZB, FMNL2, EEF1G, NOC2L, RPL3, PRELID2, SNRNP200, PTGES3, SFPQ, SMG7, LYPLA1, HELZ, RTN4, MTF2, CALM2, BZW1, RBM39, NR6A1, PACSIN2, PARD3B, NDFIP1, DDX6, NFE2L1, PGRMC1

Decreased expression (100):
IMMP2L, CDH10, TMSB10, CDH6, PCDH9, RBMS3, GAPDH, ANKRD12, WSB1, MEIS2, ZC3HAV1, B2M, SOX2, ISG15, SPAG9, ADGRL2, ZEB2, UACA, BACH2, BNIP3, ROBO1, CADM2, HSP90B1, RPS6, SNX6,
SRP54, RPL35A, COL11A1, RPLP1, TTC3, CTNNA2, HDAC9, TMEM165, FTL, TBL1X, ZC3H12B, ID1, IGF2BP3, P4HA1, VMP1, CITED2, ZFP36L1, SLIT2, AKAP9, LRRC4C, PDE4D, TOX, PHIP, ANKIB1, TENM2,
IL1RAPL1, NHSL1, SNAPC1, MARCKS, GREB1L, LPIN2, RPS13, CCN2, GALNTL6, EXOC1, DCAF7, BMPR1A, ROBO2, TPT1, RNMT, RPS24, CDC27, SRSF11, NR3C1, LATS2, RIGI, RPL37A, GARS1, GPATCH8, PITPNC1,
RPS16, KDM5B, TENT4B, APOE, TTC28, UBXN4, CTNNA3, ZFYVE16, RAD51B, ANKHD1, KLHL5, RBM20, CPLANE1, IRF2BP2, LNPK, UBR2, KMT2A, NFKBIA, TBC1D32, MDK, EPN2, MYO9A, EIF2S2, HOOK3, INSR
